Gene list: BRD-K29395450_PIK-93_HEPG2_24_h_10_um
Species: Homo sapiens
Database: Harmonizome dataset LINCS L1000 CMAP Signatures of Differentially Expressed Genes for Small Molecules
Set type: small molecule perturbation
Association: gene-small molecule associations by differential expression of gene following small molecule perturbation
Measurement: gene expression by L1000 assay

Increased expression (86):
- 1060P11.3
- ABCC3 (ATP binding cassette subfamily C member 3)
- AFF1 (ALF transcription elongation factor 1)
- ALDH2 (aldehyde dehydrogenase 2 family member)
- ALDH6A1 (aldehyde dehydrogenase 6 family member A1)
- AMACR (alpha-methylacyl-CoA racemase)
- APOM (apolipoprotein M)
- BDH1 (3-hydroxybutyrate dehydrogenase 1)
- C1RL (complement C1r subcomponent like)
- CBLB (Cbl proto-oncogene B)
- CBS (cystathionine beta-synthase)
- CCPG1 (cell cycle progression 1)
- CD44 (CD44 molecule (IN blood group))
- CIDEB (cell death inducing DFFA like effector b)
- CP (ceruloplasmin)
- CPT1A (carnitine palmitoyltransferase 1A)
- CSGALNACT1 (chondroitin sulfate N-acetylgalactosaminyltransferase 1)
- CTSA (cathepsin A)
- CYFIP2 (cytoplasmic FMR1 interacting protein 2)
- DAB2 (DAB adaptor protein 2)
- DHRS3 (dehydrogenase/reductase 3)
- DUSP6 (dual specificity phosphatase 6)
- EAPP (E2F associated phosphoprotein)
- EGFR (epidermal growth factor receptor)
- EPAS1 (endothelial PAS domain protein 1)
- ERBB3 (erb-b2 receptor tyrosine kinase 3)
- F5 (coagulation factor V)
- FAM13A (family with sequence similarity 13 member A)
- FGA (fibrinogen alpha chain)
- FGB (fibrinogen beta chain)
- FGG (fibrinogen gamma chain)
- FOXO4 (forkhead box O4)
- GATD3 (glutamine amidotransferase class 1 domain containing 3)
- GCNT3 (glucosaminyl (N-acetyl) transferase 3, mucin type)
- GLS (glutaminase)
- GOLGA8A (golgin A8 family member A)
- GPX3 (glutathione peroxidase 3)
- GRB7 (growth factor receptor bound protein 7)
- GSTZ1 (glutathione S-transferase zeta 1)
- H2AC6 (H2A clustered histone 6)
- HGD (homogentisate 1,2-dioxygenase)
- HMGCS2 (3-hydroxy-3-methylglutaryl-CoA synthase 2)
- HSD17B11 (hydroxysteroid 17-beta dehydrogenase 11)
- IGFBP1 (insulin like growth factor binding protein 1)
- INSR (insulin receptor)
- IRS2 (insulin receptor substrate 2)
- ITGB5 (integrin subunit beta 5)
- ITGBL1 (integrin subunit beta like 1)
- KRT81 (keratin 81)
- LEPR (leptin receptor)
- LGALS8 (galectin 8)
- LRP5 (LDL receptor related protein 5)
- LTBP3 (latent transforming growth factor beta binding protein 3)
- MAP3K5 (mitogen-activated protein kinase kinase kinase 5)
- MGLL (monoglyceride lipase)
- MVP (major vault protein)
- MXI1 (MAX interactor 1, dimerization protein)
- NDRG1 (N-myc downstream regulated 1)
- NNMT (nicotinamide N-methyltransferase)
- NUPR1 (nuclear protein 1, transcriptional regulator)
- ORAI3 (ORAI calcium release-activated calcium modulator 3)
- OXTR (oxytocin receptor)
- PDZK1IP1 (PDZK1 interacting protein 1)
- PERP (p53 apoptosis effector related to PMP22)
- PFKL (phosphofructokinase, liver type)
- PIGB (phosphatidylinositol glycan anchor biosynthesis class B)
- PLPP3 (phospholipid phosphatase 3)
- PLSCR4 (phospholipid scramblase 4)
- PRKCA (protein kinase C alpha)
- RAB40B (RAB40B, member RAS oncogene family)
- SLC5A3 (solute carrier family 5 member 3)
- SLC67A1 (solute carrier family 67 member 1)
- SORBS3 (sorbin and SH3 domain containing 3)
- SOX9 (SRY-box transcription factor 9)
- SPATA20 (spermatogenesis associated 20)
- SPINT2 (serine peptidase inhibitor, Kunitz type 2)
- SULT1A1 (sulfotransferase family 1A member 1)
- SULT1A2 (sulfotransferase family 1A member 2)
- TBC1D4 (TBC1 domain family member 4)
- TBC1D8 (TBC1 domain family member 8)
- TF (transferrin)
- TFPI (tissue factor pathway inhibitor)
- TGFBR2 (transforming growth factor beta receptor 2)
- TST (thiosulfate sulfurtransferase)
- TWF2 (twinfilin actin binding protein 2)
- TXNIP (thioredoxin interacting protein)

Decreased expression (97):
ASPM ATF3 AURKA BIRC5 BUB1 CCNA2 CCNB2 CD24 CDC20 CDC25A CDC25B CDC42 CDC6 CDCA4 CDK1 CDKN3 CENPA CENPF CEP55 CHEK2 COL15A1 COL1A1 COL1A2 COL3A1 CSRP2
DBF4 DCN DHRS2 DLGAP5 DSCC1 EFEMP1 EREG ESR1 EZH2 F3 FDFT1 FEN1 GINS1 GJA1 H2AX HAT1 HMGB2 ID1 ID3 IFI6 IFIT1 KIF18B KIF20A KIF4A LBR
LIG1 LMNB1 LRRC17 LUM MAD2L1 MCM10 MCM4 MEIS2 MEX3D MKI67 MYBL2 NCAPG NEK2 NPY1R OASL ODC1 OIP5 OLFM4 PBK PLK1 PLK4 PTPRK PTTG1 RACGAP1 RFC3
RRM1 RRM2 S100A10 SERPINA1 SERPINB2 SKP2 SMC4 SPARCL1 STMN1 SUV39H1 TAGLN TMEM158 TOP2A TPX2 TRIP13 TUBB2A TUBB3 TUBB4B UBE2C UBE2S VRK1 YKT6
